Organism: Homo sapiens
Source: Enrichr library LINCS L1000 Chem Pert
Set type: genes differentially expressed after treatment with a drug or compound
Resource: https://clue.io/

Up-regulated or higher (32):
- AAK1 (AP2 associated kinase 1)
- AMZ2 (archaelysin family metallopeptidase 2)
- APMAP (adipocyte plasma membrane associated protein)
- ARHGAP28 (Rho GTPase activating protein 28)
- ARSD (arylsulfatase D)
- ASB4 (ankyrin repeat and SOCS box containing 4)
- ASGR2 (asialoglycoprotein receptor 2)
- BRCA2 (BRCA2 DNA repair associated)
- CA12 (carbonic anhydrase 12)
- CDK10 (cyclin dependent kinase 10)
- CHML (CHM like Rab escort protein)
- CLCN7 (Cl-/H+ antiporter 7)
- CLPX (caseinolytic mitochondrial matrix peptidase chaperone subunit X)
- COQ8A (coenzyme Q8A)
- DBI (diazepam binding inhibitor, acyl-CoA binding protein)
- DICER1 (dicer 1, ribonuclease III)
- DNAI2 (dynein axonemal intermediate chain 2)
- DNTTIP2 (deoxynucleotidyltransferase terminal interacting protein 2)
- DUSP7 (dual specificity phosphatase 7)
- ECEL1 (endothelin converting enzyme like 1)
- GNL3L (G protein nucleolar 3 like)
- IGHMBP2 (immunoglobulin mu DNA binding protein 2)
- IL6ST (interleukin 6 cytokine family signal transducer)
- ITGA2 (integrin subunit alpha 2)
- KATNA1 (katanin catalytic subunit A1)
- KCND3 (potassium voltage-gated channel subfamily D member 3)
- MOCS2 (molybdenum cofactor synthesis 2)
- MPZL1 (myelin protein zero like 1)
- NAXD (NAD(P)HX dehydratase)
- NOTCH1 (notch receptor 1)
- PPP2R5B (protein phosphatase 2 regulatory subunit B'beta)
- ZNF10 (zinc finger protein 10)

Down-regulated or lower (25):
ABCE1, ACO1, ARHGAP25, AURKA, BEX4, BLOC1S1, CACNA1I, CASP1, DLEC1, DTNA, ERG, F11R, GOLGB1, HAVCR1, KXD1, PGM1, PHKB, RETREG2, RFC2, RRAGA, ZNF821, ZSCAN12, ZSCAN16, ZYX, ZZEF1

Set: CPC006 HCC515 6H-akt inhibitor x-24.0
